# CPC016 A549 24H-clofarabine-10.0

Organism: Homo sapiens
Source: Enrichr library LINCS L1000 Chem Pert
Set type: genes differentially expressed after treatment with a drug or compound
Resource: https://clue.io/

Up-regulated or higher (75):
- KRT10 (keratin 10)
- KLRC3 (killer cell lectin like receptor C3)
- ASB4 (ankyrin repeat and SOCS box containing 4)
- DENND5B (DENN domain containing 5B)
- CD8B (CD8 subunit beta)
- ALPK1 (alpha kinase 1)
- ASMTL (acetylserotonin O-methyltransferase like)
- AAGAB (alpha and gamma adaptin binding protein)
- ITGB3BP (integrin subunit beta 3 binding protein)
- PPP1R9A (protein phosphatase 1 regulatory subunit 9A)
- CST6 (cystatin E/M)
- CEP83 (centrosomal protein 83)
- STXBP1 (syntaxin binding protein 1)
- GDF10 (growth differentiation factor 10)
- ELAVL2 (ELAV like RNA binding protein 2)
- XRCC4 (X-ray repair cross complementing 4)
- DYRK2 (dual specificity tyrosine phosphorylation regulated kinase 2)
- ALDH3A1 (aldehyde dehydrogenase 3 family member A1)
- XBP1 (X-box binding protein 1)
- CCNF (cyclin F)
- NOP14-AS1 (NOP14 antisense RNA 1)
- CLCN7 (Cl-/H+ antiporter 7)
- GAPDH (glyceraldehyde-3-phosphate dehydrogenase)
- FPGS (folylpolyglutamate synthase)
- EDEM3 (ER degradation enhancing alpha-mannosidase like protein 3)
- HTR3A (5-hydroxytryptamine receptor 3A)
- CCDC25 (coiled-coil domain containing 25)
- NRG1 (neuregulin 1)
- NOS3 (nitric oxide synthase 3)
- SND1-IT1 (SND1 intronic transcript 1)
- CALU (calumenin)
- CARD8 (caspase recruitment domain family member 8)
- HNRNPL (heterogeneous nuclear ribonucleoprotein L)
- NRF1 (nuclear respiratory factor 1)
- AKR1B1 (aldo-keto reductase family 1 member B)
- SOX4 (SRY-box transcription factor 4)
- BMP3 (bone morphogenetic protein 3)
- NR1H2 (nuclear receptor subfamily 1 group H member 2)
- SUGCT (succinyl-CoA:glutarate-CoA transferase)
- TBC1D31 (TBC1 domain family member 31)
- GABRB3 (gamma-aminobutyric acid type A receptor subunit beta3)
- NCKAP1 (NCK associated protein 1)
- GNL3L (G protein nucleolar 3 like)
- RAD51C (RAD51 paralog C)
- CNPPD1 (cyclin Pas1/PHO80 domain containing 1)
- TCERG1 (transcription elongation regulator 1)
- WASHC3 (WASH complex subunit 3)
- CYP2A7 (cytochrome P450 family 2 subfamily A member 7)
- NOX4 (NADPH oxidase 4)
- CCDC177 (coiled-coil domain containing 177)
- OLFM1 (olfactomedin 1)
- UBQLN2 (ubiquilin 2)
- DDB2 (damage specific DNA binding protein 2)
- ARHGAP33 (Rho GTPase activating protein 33)
- ENTPD4 (ectonucleoside triphosphate diphosphohydrolase 4)
- EIF3B (eukaryotic translation initiation factor 3 subunit B)
- MAP4K5 (mitogen-activated protein kinase kinase kinase kinase 5)
- ARFRP1 (ARF related protein 1)
- CLDND1 (claudin domain containing 1)
- GNAT1 (G protein subunit alpha transducin 1)
- ARL4A (ARF like GTPase 4A)
- UBE2C (ubiquitin conjugating enzyme E2 C)
- STAMBP (STAM binding protein)
- PIGF (phosphatidylinositol glycan anchor biosynthesis class F)
- B4GALT1 (beta-1,4-galactosyltransferase 1)
- REX1BD (required for excision 1-B domain containing)
- ENC1 (ectodermal-neural cortex 1)
- ATP2B2 (ATPase plasma membrane Ca2+ transporting 2)
- GP2 (glycoprotein 2)
- ITIH4 (inter-alpha-trypsin inhibitor heavy chain 4)
- CFLAR (CASP8 and FADD like apoptosis regulator)
- GATA3 (GATA binding protein 3)
- PTH (parathyroid hormone)
- APOE (apolipoprotein E)
- DDIT4 (DNA damage inducible transcript 4)

Down-regulated or lower (31):
DIAPH1 ATP2A3 EPS8L2 CACNA1A DAXX DICER1 CLIP1 EPHA3 UBE3C PLEKHH3 NPR2 AGL IGHM WASF3 CD164 PDGFA PLXNA1 BMAL1 IDH2 UGDH PSMD4 GHRHR CHL1 SMNDC1 ITGB3
ACO2 COPZ2 HSPH1 DENR NRAS AOX1
